Organism: Homo sapiens
Source: Enrichr library Drug Perturbations from GEO
Set type: genes differentially expressed after treatment with a drug or compound
Resource: http://www.ncbi.nlm.nih.gov/geo/

Up-regulated or higher (291):
APOA4, CUTC, LINC00858, LOC101928306, PRKAR2B, LOC100288675, TNFRSF1B, GRHL3, SOX1-OT, ASAP1-IT2, FASTKD1, SOX9, TMEM267, FRK, MALAT1, TCIM, LCN2, LOC100287497, ANO1, CYCS, S100A8, NLRP4, ZNF229, GABRE, PRSS27,
LOC100288181, INSL6, TSLIG3A, POF1B, BTAF1, ZNF479, ACOT4, GK5, MAGEA6, SLC25A33, DEFB107B, LOC114224, LOC100506821, RTP4, BCAS2, TMEM239, LOC285147, CST6, APCDD1, ACOXL, CUX2, PYCARD, LOC100286909, LOC100505497, COXFA4L3,
LINC00355, TSPY4, LOC100272216, MYOT, CLCA2, UTP15, MMP13, SYT6, IGFBP6, MRPL39, FIGLA, LOC100128868, NGFR, PLPP3, PSCA, LOC100509533, LTV1, PCDHB14, DNAJC10, ARL17B, SLX4IP, HEATR3, GKN1, ORMDL2, CCDC196,
LY6G5C, LOC101927286, SLC26A4-AS1, FAM187B, MAGEA3, IL7, MGAM, SNORA21, AGT, LOC400548, LCTL, TTC13, DNAJC28, SPTSSB, DHX29, EFEMP1, LOC100506348, UPK2, RPL7AP9, PADI3, MICAL2, CHUK, RPS6KB2, HDIP1, INHBB,
FOXL2, GPAT3, CPED1, NEAT1, TMEM26, HSD17B2, LOC285181, IZUMO1, SULF2, MSMO1, CEACAM6, LY6D, CCDC69, GHET1, LOC101926975, EGFL6, SIAH3, PMM2, ABLIM3, A1BG-AS1, PDCL3P4, LOC283270, THAP9-AS1, IGLC1, PTPRM,
PMCH, SLC20A1, GNG4, SYTL5, EID2B, PLGLB1, ZMPSTE24, PPDPFL, MPHOSPH6, HPGDS, CCZ1B, LOC100507375, PIGW, GPCPD1, RPL23AP82, MORN5, MTMR6, LOC100507328, KCND2, NEK10, LOC100093631, TTC14, H1-2, LOC100505685, ABCD3,
NAIP, CDH5, CAPNS2, DAPL1, KCTD21, PLAU, LINC01106, SLC2A6, RNF186, LOC102800447, POGLUT3, ACSL1, LOC100129406, NCF2, LOC100132025, PTPN13, EFCAB3, OTUD6B, LOC284513, TIGAR, TOX3, LOC100129436, MMP1, FRG1BP, GADD45A,
MMRN2, LOC100506395, SLC25A44, ST7-OT4, GAN, KRT14, SLC30A7, SQLE, FARSB, HEPACAM2, TNFRSF21, LOC100287039, RRS1, FLJ36848, COX11, CPEB4, SOX5P1, LOC202025, ICAM4, MSMB, CCT6A3P, LIPG, MPEG1, TNFRSF10A, ID2B,
RSPH10B2, MIR205HG, CDC42-IT1, SPMIP11, RBP2, NCF4, ALAS1, PRM2, LOC100287024, BPNT2, SLC1A6, CLIC3, IQCF5, ZNF613, LOC100132147, TTTY2, KPNA3, RPL39L, EEA1, ANKRD22, SPMIP10, LOC145474, NUAK1, COL9A3, CCDC9B,
GBP6, TMTC2, MTPN, CCDC54, NME1, LOC100507153, ZNF423, PSMB7, LOC100131262, VMP1, TRMT6, GTF2H2C, USP3-AS1, PSMA5, C9orf152, LRP8, EIF5B, NOP2, NUP58, MB, MGC12488, LOC100506245, DMRTA1, SNORC, XRCC2,
SORD, MX2, NMNAT2, ASCC2, MIR22HG, ADH1A, GCLM, DKK1, CYP4F3, LOC494150, LOC100505729, GABRP, H2BC4, ZFP69B, MIR181A2HG, STK24-AS1, ADRA2C, UMODL1, DUSP9, BPIFB1, ABCG1, GSTA1, LOC100289230, RASSF2, MMP10,
PANK2, SLC22A4, DEGS2, TLCD2, CHAC2, PLEKHS1, HAND2, SPINK7, KIAA0485, ANXA9, LOC646903, FLJ41455, ABCG2, HJV, CDS1, INAFM2

Down-regulated or lower (307):
ABTB3, ACCS, ACMSD, ACOT6, ADCYAP1R1, ADGRD1, ANKLE1, ANKRD6, AOC1, AOX2P, APOBEC3B, ARHGEF6, ARMCX2, ARMCX3, ARMCX6, ARSG, ASB9, ASF1B, B9D1, BASP1, BDH2, BEX4, C16orf54, C1orf220, C1RL,
C5orf34, CACNA1F, CALB1, CATSPERZ, CCDC183, CCDC80, CCDC85A, CCL26, CD72, CDCA4, CDCA5, CDCA7, CDKN3, CDT1, CENPM, CENPV, CFAP70, CLECL1, CLTRN, CNGA1, CNN3, COCH, COL17A1, COL4A2, COL6A2,
CRISP3, CSAG3, CTHRC1, CTSK, CYP2W1, CYSLTR2, CYTOR, DCP1B, DEPDC1-AS1, DEPDC1B, DIO2-AS1, DNAJB4, DPH6-DT, ECI2, EEF1A2, ENTREP1, EPDR1, EPHA7, EPHX4, EPN2, ERP27, EVA1A, F9, FAM238C, FAM89A,
FANCG, FANCI, FEZ1, FGF13, FLJ32790, GALM, GASK1B, GGT7, GHDC, GIMAP2, GLTPD2, GPR34, GPR85, GPX3, GSAP, GSC, GSTM4, H1-8, H2AC17, H2BC8, HCFC1R1, HCK, HCLS1, HCP5, HES4,
HEYL, HLA-DMA, HMHB1, HOXB2, IFI27, IFI27L2, IFI44L, IFI6, IFIT1, IFITM1, IGFBP2, IGSF11-AS1, IL13RA2, IQGAP2, IRF7, IRF9, IRS1, ITLN1, KCNQ4, KEL, KIAA0408, KLRA1P, LAMB2, LAMP3, LBH,
LGALS1, LGALS13, LGR5, LINC00466, LINC00487, LINC00543, LINC00921, LINC01289, LINC03124, LMNTD2, LOC100129620, LOC100130219, LOC100287407, LOC100505478, LOC100505501, LOC100505711, LOC100505728, LOC100505918, LOC100506088, LOC100506984, LOC100507123, LOC100507557, LOC101928222, LOC101928333, LOC101928767,
LOC101928940, LOC101929384, LOC101929680, LOC375196, LOC439938, LOC440704, LOC497256, LOC541473, LOC727869, LOC728613, LOC728819, LRP2BP, LRRK1, LRRK2, LRRN1, LURAP1L, LY96, MAN1A1, MAP2, MAPK7, MAST1, MCOLN3, MDK, MEIS3P1, MGC2889,
MIEF2, MIR924HG, MLC1, MND1, MNS1, MOSMO, MRC1, MT1H, MT1HL1, MT1X, MT2A, MYADM, MYH6, MYH7, NALF2, NAP1L5, NECTIN3, NEURL1B, NIBAN1, NID1, NMB, NOX4, NRARP, NRGN, NT5M,
NUSAP1, ODAD3, OVOS2P, PCDHB2, PCDHB7, PCLAF, PDGFC, PDGFD, PDZK1, PERM1, PKN3, PLAGL1, PLBD1, PLIN1, PLSCR4, PNRC1, PODXL2, POFUT4, PRC1, PRICKLE1, PROS1, PRRG4, PRTN3, PTX3, QPRT,
RAB6B, RASA4, RASA4B, RBM11, REG1CP, REG3G, RGS9BP, ROBO1, RPL36, RYR1, S100A4, SACK1G, SAMD13, SCNN1G, SCT, SECTM1, SELENOP, SEPTIN10, SERPINH1, SHANK1, SHF, SHISA6, SIGLEC5, SINHCAF, SKP2,
SLC16A10, SLC35G2, SLC5A11, SLC7A10, SMAD7, SMAD9, SMCO4, SMCR8, SMIM1, SMIM22, SMIM3, SNCAIP-AS3, SNHG29, SOX30, SPP1, SSX7, STARD8, STATH, SYNPR-AS1, TCEAL8, TDRD6, TG, TMC4, TMED7-TICAM2, TMEM132D,
TMEM139, TMPO-AS1, TNP1, TP53, TPX2, TRBV27, TRIB3, TRIP6, TSPAN2, TUBB, TVP23B, TYMSOS, UBE2C, UBE2E2, UGT2A2, VASN, VHRT, WASIR1, WDR76, WLS, WNT5B, XKRX, ZBTB7C-AS2, ZDHHC8BP, ZNF286B,
ZNF415, ZNF471, ZNF549, ZNF581, ZNF610, ZNF683, ZNF850

Gene set: doxycycline DB00254 human GSE41035 sample 3041
Study: GSE41035
